Organism: Homo sapiens
Source: Harmonizome dataset LINCS L1000 CMAP CRISPR Knockout Consensus Signatures
Set type: gene perturbation
Association: gene-gene associations by differential expression of gene A following perturbation of gene B
Measurement: gene expression by L1000 assay

Increased expression (249):
E2F2, CTNND1, CLGN, DNAJA3, TMSB15A, GNAS, USP7, SCGB1D2, VCAM1, ARMCX1, PRUNE2, SH3BGRL, GAPDH, HTRA1, SCGB2A1, DEGS1, PEG10, DLK1, MYBL1, CPB1, VPS13A, PRAME, SCGB2A2, SPOCK1, FRZB,
PTK2B, SLC3A1, CTSD, EIF1AY, TUBA1A, RPS4Y1, GSAP, KCNS3, ENPP4, JCHAIN, FGFR1, EFNB2, GJA1, TMEM158, MRPS16, SCAF4, EFR3A, PLA2G4A, PCK1, UGT2B17, ESR1, TPSAB1, IPO13, ADIRF, GLS,
FGFR3, GPER1, KCNE4, ALCAM, FST, TCEAL9, HMGN5, SHISAL1, BCHE, HPGD, DEPP1, LITAF, P4HA1, TIMP3, CCNB2, CDH13, AMIGO2, RPA3, NPY1R, CYP1B1, ORC1, SERPINI1, VEGFA, BEX3, NXN,
CDH1, SERPINA6, SUCO, TIMM22, IFNAR1, ARMCX2, HAUS3, CIAO3, SLC6A8, CRP, TIPRL, C1orf54, COL6A2, SCRG1, ARNT2, EXT1, CDC42EP3, CCZ1B, NVL, PDGFRA, EIF4E, XYLT1, ZBED8, SNX7, PLEKHM1,
MS4A1, LGR5, TMEM165, FBXO11, ZNF124, RNASEH2B, SLC25A14, JAG1, GCG, PKD2, ITGAV, COX7B, PBLD, ARHGAP22, OSBPL8, THOC6, ELOVL4, TSPAN7, DNAJB14, EFHC2, RAPGEF5, ADAM9, ZCCHC10, SLC26A2, CD40,
SCN3A, GARS1, PRG2, PPP1R3C, CD52, KDM5D, TMA16, CWH43, CD1E, THBS1, ADO, RUFY3, ABCA5, PACSIN2, COL2A1, ITGA8, CSTF2T, KRAS, CDC20, CD9, SDC1, KCNMA1, HSD17B2, STK26, THAP12,
TXNIP, ACSM3, COL3A1, GALNT1, CRISP3, ARHGAP29, SEPHS2, KIF20A, COL4A5, SIKE1, RLIG1, MINPP1, CKAP4, UXT, ANTKMT, METRN, PRP4K, ATP5ME, MFAP3L, MAP9, MSLN, ABCC4, UGT2A3, FBXO3, RSBN1,
NOP53, TYRP1, CCDC47, THY1, PCP4, FABP1, GRIA2, G3BP1, COL4A3, CYP4B1, GULP1, RGS4, PAH, SCG5, KLF10, TMEM254, SI, FUT1, HNMT, LRRC15, TFAP2A, ACAN, RAP2A, PLAT, FTH1,
CDK13, HCRT, PSPH, TSPYL4, CHI3L1, ZNF395, QPCT, TMX4, PIEZO1, COXFA4, CHAC1, NSL1, PHF20, SHB, STC2, TARDBP, RAC1, ANO10, JADE3, ELF2, LBR, SOX11, PGRMC2, TRPC4, MAGED1,
CBR4, TXNDC9, PLA2G4C, ITGB3BP, ZNF12, ZNF329, TCEAL1, CYP27A1, USO1, MOSPD1, KAZN, CDC7, SGMS1, SLC38A4, MAP4K5, MMP9, COMMD8, GUCY1A1, NME3, FASN, APOOL, ZBTB10, PTN, GAL

Decreased expression (250):
CXCL8 TFF1 CARMIL1 TGFBR2 KYNU TCN1 OPHN1 STOM AKAP12 RARRES1 AMDHD2 GLUL SERPINB1 PLA2G2A FOSB DHRS9 ELL2 TPM4 CD14 IFRD2 EPHB2 TNFRSF1B KRT7 YWHAE IL6ST
TM4SF1 FCGBP MDFIC RASSF2 LAMA2 CTSC GAB2 KLF6 ASXL2 WFDC2 PFKFB3 RNASET2 PI3 DHRS3 BIK UCP2 AIM2 MS4A6A THBS4 S100A9 SERPINB4 FOSL2 SCD5 STC1 TGM2
GCNT3 POR IRF8 MMP12 GPRC5A CD163 CLTB CCL4 SMAGP SLA CFI SPATS2L ALDH1A3 LASP1 ASPH FCGR2A HSPB8 KRT18 SLC7A11 CD53 IDE TFPI ALDH1A1 CNN2 KIF2C
LGALS13 TPBG CLEC2B S100A11 JPT1 MUC5B FCER1G CD74 CTSB SLC2A3 MVP ANXA3 PDZK1IP1 RBM47 CTSS REEP5 MFSD1 ASAP1 CDKN1A TRIP6 MTUS1 MGLL SET ACAA1 PRF1
BAG3 CXCL1 TCTN2 MMP3 GBP2 CDC123 HSPA6 ACVR1B APOLD1 SAMD9 MAPK13 SVEP1 CH25H SERPINB3 COL4A2 LAMB3 H2AC6 MCL1 CTSZ CCNA2 ABHD4 RALB TATDN2 SPRR3 RBMS1
GRAMD1B C3AR1 MYL6B SFRP1 AKR1B10 SAMHD1 CRK ERAP2 PDK4 SLC1A3 LCN2 SLC67A1 ALOX5AP BST2 PTDSS1 IL1R2 MMD SLC12A2 WAC AOPEP PDE4B GABRE ZYX BHLHE41 PLEK2
CRYAB FHL2 CASK COQ8A MUC5AC TNFSF13 NINJ1 INSR SPRR2B IFI30 TXN IL10RA F13A1 LY6D MLXIP FXYD5 STX1A SASH1 NFKBIA MBOAT7 HOOK2 CIDEC CNTN1 CEACAM6 C1QB
SEMA4D GPX2 TCIM TRIM16 CSF1R ATF3 SLC5A6 S100A10 PMAIP1 DDX11 ZBED2 ETNPPL EHBP1 NMB CCR1 HSPD1 IRF4 BATF C4BPB TRAM1 F2RL1 BAG2 CD93 RAB20 CRNN
L1CAM ADAM10 GPR183 CSGALNACT1 OASL PIM2 ZBTB18 MET HSP90AA1 SLC7A7 TMPRSS4 TOR4A TFDP1 SLC12A8 SNAP25 CPD CXCL5 CD55 HBB MS4A4A KPNB1 ALDH3A1 GADD45B AREG STMN2
DNAJC1 DHDDS DCBLD2 VSIG4 SORD NR4A1 EGR1 HEATR1 FPR1 PRKCD FMO2 PNN LILRB3 EEIG1 C5AR1 POLR2I HSPE1 ZNF106 SCAMP1 HOMER1 RBM34 PSMD9 ITIH5 LPXN PLTP

Set: SLC2A2
solute carrier family 2 (facilitated glucose transporter), member 2. This gene encodes an integral plasma membrane glycoprotein of the liver, islet beta cells, intestine, and kidney epithelium. The encoded protein mediates facilitated bidirectional glucose transport. Because of its low affinity for glucose, it has been suggested as a glucose sensor. Mutations in this gene are associated with susceptibility to diseases, including Fanconi-Bickel syndrome and noninsulin-dependent diabetes mellitus (NIDDM). Alternative splicing results in multiple transcript variants of this gene. [provided by RefSeq, Jul 2013] (NCBI Entrez Gene Database, 6514)
Link: https://ncbi.nlm.nih.gov/gene/6514
